# NEK3

Organism: Homo sapiens
Source: CM4AI KOLF21J CRISPRi Gene Perturbation Atlas, Harmonizome

Up-regulated genes (230):
CHRND, LILRB3, PKP1, PLG, REPS2, ABHD1, NMUR2, EXTL1, MAP1S, HLA-DPA1, DNAAF1, CCDC121, ABITRAM, ATP1A4, LCP1, SMLR1, NFIX, GFY, ADSS2, QTRT1, PMP2, NTF4, PCDHB13, PYGM, TMEM253,
HMX1, FNDC9, FANCG, MYL9, NR4A2, RAPH1, MIA3, ZNF547, GOLGA8R, COX20, EFNA5, RNF112, ABCC6, ILDR2, RAB22A, ANKRD61, HLA-DOB, NHSL1, APOB, OR6A2, CCDC170, FAM222A, TOX2, GALK1, IL16,
CXCR5, PGAM4, CELA2B, TTC21A, RGS8, MSANTD5, SLC26A4, CAMK2A, FOXRED1, E2F3, GAB2, B4GALNT1, TTC19, LGALS2, MIP, MYBPHL, CLXN, ERVFRD-1, ABAT, NFKBID, MEGF10-DT, GFRA2, PEX11A, RNF39, SDR16C5,
MEI1, BOLL, DHX16, SERPINA11, TCF19, KRI1, DCST1, RIMBP3C, FGD1, NRIP3, RNASE6, PRODH, LOC124902436, TAL2, DUXB, HCRTR2, ACVRL1, OCM2, HNRNPA1, NLRP10, BST1, C1orf198, GPAT2, DNAAF8, TAS2R19,
KIAA1217, SPIN1, PAGE4, XCL1, ZRANB1, MAB21L3, ZNF518B, PRAP1, TUBB8B, DISP2, TNFSF15, CCDC83, TMPRSS6, C17orf113, NCBP2AS2, SPART, BDKRB2, CYP27B1, POPDC2, CRYBB2, ZEB2, COL8A2, FNBP1, RAET1E, MYO7A,
PDILT, PRR22, TRIM77, SLC2A1, RGSL1, FAM50B, LRRC55, DPF3, CD68, ALDH1A2, FARP2, FAM221B, B3GNT3, GTF3A, H2BC3, DAO, OVCH1, SERPINA5, FRMPD1, PLD6, H1-8, OR9Q1, ADCY9, ARID4B, PCDHGB4,
TCAP, TPPP3, RORC, TMEM276-ZFTRAF1, ZC3HAV1L, PTGS1, RAB28, FGD2, MCCD1, CAGE1, NUTM2G, SPMIP3, PCCA, APOL5, CD19, SLC5A8, FER1L6, FABP9, LIX1, GRIP1, SVOP, DKK4, FBXO15, MYOM3, ADAM12,
SIAH3, WDHD1, HPGD, ROBO4, DAND5, CLDN16, PCDHGC5, PCDHGA12, MAGEA4, ARMCX6, COXFA4L3, MYOM2, SMARCAL1, IL10RA, GDNF, CD48, HTR6, STAP1, OOSP1, AOC2, ELSPBP1, RBFOX1, VTN, CD200R1, AKR1D1,
TRIM10, LOC124903233, SAMHD1, FAM107A, MRPL10, ERAP2, SAXO5, CXCL14, DLX4, SP6, EPOP, GRID1, CCDC110, KREMEN2, DEFB134, CCDC144A, RNASE11, CCDC87, OR5A2, SAG, NOTO, HEY1, ITGB3, ABRA, IFI6,
KANSL1L, TSPAN32, GDPD3, RP9, SEC14L2
